Organism: Homo sapiens
Source: Harmonizome dataset LINCS L1000 CMAP Chemical Perturbation Consensus Signatures
Set type: small molecule perturbation
Association: gene-small molecule associations by differential expression of gene following small molecule perturbation
Measurement: gene expression by L1000 assay

Increased expression (230):
TEX2, TUT4, RRAGA, HMGN1, TJP1, ZNF227, TOX3, GABRB1, PIAS1, MACROH2A1, KIF5B, RAD21, DMXL2, MELK, ZNF235, RPS6KB1, EIF4H, PEG3, UBE2G1, RPN2, MBD4, KDM4C, PUM1, USP16, LINC00115,
SH3BGRL, RUBCNL, OAT, SMC4, WASHC5, RHOT1, KIDINS220, CD101, STRAP, KTN1, C22orf46P, TOP1, GPSM3, TPP2, ZNF74, ATP5PF, CTLA4, TNRC6B, PEX1, RAB3GAP1, DLG3, CCT2, PPP4R3A, ST13, DDX3X,
RPAP2, ZSCAN32, MAP2K1, DDX46, COPA, DHX32, CEP104, KCNN2, TOPORS, YBX1, FUT9, NCAPD2, CATSPERB, TMEM255A, DNAJA1, RFC1, MAPRE1, POLR1HASP, RSRC2, ZBED4, SLC35E2B, DENND4C, CEP350, MVB12B, CXADR,
ATP5F1B, RINT1, ASTN1, LRRC59, KCNB1, DNMT1, ATF7IP, SCN3A, LYST, RPS4X, REPIN1, IL10RA, PDE8B, PPIA, SLC25A5, KCTD5, SATB1, TESMIN, NDUFB4, USP15, RC3H2, PCDH9, DAP3, GTF2A2, KCNN3,
PDE4B, EPHX2, SLC1A1, SMC2, LGR5, SLC20A2, SDCBP, PCMTD2, LRRC1, ZNF280A, GLS2, FARP1, WDR26, ABCA1, YWHAQ, DBT, LRRC14, AP3B1, BECN1, CRCP, ARHGAP29, LTN1, EIF6, MAOA, EIF3D,
GABBR1, SLC25A36, KIF14, KLRG1, CPM, CAPN7, RAB6A, AHCTF1, MXI1, G6PC2, ATP10D, CWH43, PLCL1, FOXE3, NR3C2, ANKS1B, BNIP2, TFDP1, ZFR, PNRC1, ARHGEF26, IFNA14, GSE1, ZBTB5, UBE2Q1,
ATAD2, MFSD1, ACTR3B, RGP1, ARHGEF6, RNF114, UPF3A, RASA1, ATP4B, BCKDHB, TCF12, WASF3, NTNG1, GNAS, DPP6, BTG1, ROCK1, TSPOAP1, NAXD, PICALM, OPN3, HDHD5, SLITRK2, UPF2, AQR,
HIPK1, TCERG1, TARS1, ATM, MFSD6, MATR3, SMARCA2, ARCN1, LAIR1, SF3B1, SNX1, MYO5A, USP24, MLXIP, MORC3, ZBTB40, FEM1B, MERTK, SPDL1, CITED2, ADAM9, RAF1, RFPL3, SPOP, ATP1B1,
NPHP4, CSNK1A1, ANKRD17, UBXN4, PLEKHB1, NBPF10, ITGAM, HSP90AA1, GCC1, CDK8, PRCP, ACSM3, SNAPC3, CNR1, CSGALNACT1, IMMT, GRAMD1C, SRRM1, DEPDC1, HDAC2, CD2AP, MS4A6A, APBA2, UTP6, TASOR2,
MTMR4, TMEM248, RPGR, DGKG, SLC6A16

Decreased expression (283):
NUP93, MCUR1, FANCA, CACNA1S, ANPEP, NAA10, SLC1A7, GNA15, ACKR3, TUBA8, BATF3, CDK16, IFI35, LAGE3, TSSC4, GSDMD, OR10H1, KLHDC4, UBL4A, CRYBB3, NNMT, MCMBP, RFXANK, SEC24C, DNASE1L1,
PRICKLE3, RNF25, LMX1B, SLC12A4, TEX264, FARS2, ACADL, FAM3A, MRPL52, CHMP6, IL32, HPSE2, APOA4, TNNT3, WDR43, WNT11, ERAL1, ITPKC, HYI, LRRC20, AGPAT2, RUNX1, VSX1, NXT1, ZBTB24,
SLC16A8, ZNF821, SERPINA1, RHOC, PRMT7, APOBEC3F, TNFRSF4, APOLD1, SLC35H1, SRPX2, CHRNB2, FGF17, BABAM2, P3H4, CDHR5, BST2, HAUS7, PDCD2, LAMC2, SFXN3, HACL2, PSMB10, HCG9, POLR3C, ACOT8,
FBXO2, PRPH2, HTR3A, GOLT1B, SLC68A1, DNPEP, SPIDR, SCNN1D, MRPL28, BRD9, KCNK15, MFAP4, PTPN6, TFPT, RNF126P1, TEC, VPS72, KANK3, BRMS1, FBLN2, HIF1AN, GMPPA, MYL3, NHP2, B4GALT7,
BIN3, GAA, POMT2, S1PR2, BATF, WDR41, NEUROG1, CARM1, HCFC1R1, KCNJ9, MNMIP1, DHX34, SCN1B, SLC10A3, PDE1A, GLB1, LSM6, WDR13, CDCA4, PPRC1, MBL1P, SULT1C2, PAOX, MAPK8IP1, ICAM2,
TOMM34, RDH14, SLC12A7, BCAS3, SPOUT1, MYH13, SORBS3, AOC1, KRT4, CIRBP, NDUFS6, PDLIM1, ANKRD2, SOAT2, INO80B, DSPP, CD226, PLA2G2E, VEGFD, P3H3, APOA1, SURF2, TNFRSF10C, ABHD14A, SMAD3,
HMGCL, MGMT, MAPK3, SEM1, MMP2, GP9, OXT, SAP30BP, PDGFA, KMT2D, DDB2, NAB1, PELP1, IDH3G, FGF21, OBP2A, EXOC3, COQ4, FSCN2, IGF1R, TPSD1, ERI3, COL5A1, C22orf31, FBXL15,
NRL, STK11, TIMP2, SHOX, LFNG, LINC01565, IBA57, GFER, EGR1, ZSCAN2, ADGRB1, CCDC22, P2RX3, AHNAK2, DDX54, DRG2, SLC15A1, PTPRU, UPK3A, MATN4, ABHD2, PXDC1, HROB, ZMAT4, CHRM4,
CSF3, CHPF, PEX10, EBNA1BP2, DUX4L8, CCL1, TNFSF14, ICAM5, LHX5, PMVK, FBXW4, OR3A2, MYH7B, APEX2, MTG1, OR1G1, MYBBP1A, ARPC4, DRAM1, SPAG7, UNC119, PCDH1, ZNF593, MRPL12, LCN1,
FKBP1B, LAMB3, CYP1A1, UROS, GAMT, GLP1R, PQBP1, HIC1, BCL7C, LAMC3, NEUROG3, F2RL2, POLL, CLDN3, UTP14A, MATN1, HTR1B, TMEM140, CUEDC2, IFNGR2, CCN4, CH25H, PDZK1, FRMD1, MYH7,
ADIRF, KCNIP2, POU3F3, CFH, VTN, TMUB2, SYNPO2L, LSM5, FBXO40, ARF5, KRT17, NFU1, IL22, ADH5, AGMAT, FBXO22, CDX4, SEH1L, MSC, TNNI2, MYLK3, GPD1, ZNF358, CTDSP1, TP53TG5,
GCFC2, ACVR1, SPPL2B, KRT84, LRRC32, PTGER1, ALPI, ATIC

Gene list: BRD-K11730256
